# BRD-K19220233_JNK-9L_HA1E_24_h_10_um

Organism: Homo sapiens
Source: Harmonizome dataset LINCS L1000 CMAP Signatures of Differentially Expressed Genes for Small Molecules
Set type: small molecule perturbation
Association: gene-small molecule associations by differential expression of gene following small molecule perturbation
Measurement: gene expression by L1000 assay

Increased expression (210):
ASPN, ABCA1, CD93, NR4A2, ANO1, RGCC, SORL1, NID1, SPDEF, CTSC, COL1A2, HEY1, FLT1, CA2, MXRA5, SNX10, CLIC2, PRKAR2B, TSPAN1, DHRS3, COXFA4L2, ACKR3, BHLHE40, ATF3, BCL11A,
COLEC12, CTSK, CFI, COL2A1, SERPINF1, SAT1, PPT1, GSAP, TREM2, LAMP2, MDFIC, C1QB, APOC1, CADM1, EGR1, MS4A4A, 1060P11.3, CD302, SSR4, FMO2, SCG5, FRY, PDGFRA, LTBP1, TWIST1,
OGFOD3, RGS16, ITFG1, PTPRC, CYP2J2, SERPINA3, ARHGAP25, SULF1, DUSP4, ZNF264, RABGAP1L, IDO1, ADCY1, PLTP, BIK, KIF5C, NCF2, SERPING1, THBS2, HLA-DQA1, COL3A1, EXPH5, ISYNA1, AQP1, ADD3,
HLA-DQB1, LAMP3, FOSB, ALDH5A1, IDS, COL10A1, PRF1, ENPP2, FOLR1, FBN2, GPNMB, CCL5, COL11A1, IFI6, STC1, FEZ1, IGSF6, CSTA, COL5A2, PLPPR4, SLAMF8, NEBL, A2M, CD163, SPARCL1,
SUSD4, IL1B, MMP9, CYP4B1, CHST1, MAOA, FGFR3, VWA5A, EPHX1, TGFB1, RNF128, EPAS1, CTSS, ANGPTL2, PLVAP, FST, COL21A1, ADIRF, SPINT2, EGFL6, PTGER4, COL6A3, CCL4, CXCR4, DPT,
CP, SEMA3A, CEP70, BLNK, CD84, TOX, AQP9, VTCN1, MSR1, MEF2C, ITGA4, MAGI2, TUSC3, FOS, DKK3, C2, ADH1B, PCSK6, HTRA1, IL13RA2, TCTN1, CXCL10, CPE, ERBB4, SLC35A3,
PBLD, PTGS1, TPSAB1, SLC6A8, EFHC2, PCOLCE, GPM6A, GPC4, SELENOP, ACP5, VSIG4, GLT8D2, F13A1, TIMP3, FXYD3, PLEKHB1, F3, LPXN, SERPINA1, IL1A, RPL31, RGS1, CDC50B, VSNL1, TPSB2,
CHI3L1, TMSB15A, LAMA4, GUSBP3, PRSS21, IRF6, TMEM158, KCNJ2, C1QA, HCLS1, EIF5A, FCER1G, IFITM1, FCGR1BP, H2BC5, NMU, NQO1, SERPINA5, COL6A1, TYROBP, CXCL9, IFITM3, XCL1, CLEC2B, CPB1,
ADA2, TMEM231, H1-2, CCL8, SFRP4, HSD11B1, JAG1, PCOLCE2, CD44, RBP4

Decreased expression (87):
- ABL1 (ABL proto-oncogene 1, non-receptor tyrosine kinase)
- ADGRG2 (adhesion G protein-coupled receptor G2)
- AKR1B10 (aldo-keto reductase family 1 member B10)
- AMD1 (adenosylmethionine decarboxylase 1)
- ARPC5L (actin related protein 2/3 complex subunit 5 like)
- ATP1B1 (ATPase Na+/K+ transporting subunit beta 1)
- AURKA (aurora kinase A)
- AURKB (aurora kinase B)
- BAG3 (BAG cochaperone 3)
- BIN1 (bridging integrator 1)
- BLMH (bleomycin hydrolase)
- CBR3 (carbonyl reductase 3)
- CCNA2 (cyclin A2)
- CD24 (CD24 molecule)
- CDC20 (cell division cycle 20)
- CENPA (centromere protein A)
- CKS2 (CDC28 protein kinase regulatory subunit 2)
- CRISPLD2 (cysteine rich secretory protein LCCL domain containing 2)
- CSE1L (chromosome segregation 1 like)
- CXCL14 (C-X-C motif chemokine ligand 14)
- CYP1B1 (cytochrome P450 family 1 subfamily B member 1)
- DDX39A (DExD-box helicase 39A)
- DKK1 (dickkopf Wnt signaling pathway inhibitor 1)
- DLGAP5 (DLG associated protein 5)
- DNAJB1 (DnaJ heat shock protein family (Hsp40) member B1)
- DNAJC9 (DnaJ heat shock protein family (Hsp40) member C9)
- EIF4E (eukaryotic translation initiation factor 4E)
- EXOSC8 (exosome component 8)
- FEN1 (flap structure-specific endonuclease 1)
- FZD7 (frizzled class receptor 7)
- GINS2 (GINS complex subunit 2)
- GLOD4 (glyoxalase domain containing 4)
- GRSF1 (G-rich RNA sequence binding factor 1)
- H2AX (H2A.X variant histone)
- HDAC2 (histone deacetylase 2)
- HMGCS1 (3-hydroxy-3-methylglutaryl-CoA synthase 1)
- HOXA5 (homeobox A5)
- HOXC6 (homeobox C6)
- HSPA8 (heat shock protein family A (Hsp70) member 8)
- HSPH1 (heat shock protein family H (Hsp110) member 1)
- IDI1 (isopentenyl-diphosphate delta isomerase 1)
- JMJD6 (jumonji domain containing 6, arginine demethylase and lysine hydroxylase)
- KRT10 (keratin 10)
- LBR (lamin B receptor)
- LSM6 (LSM6 homolog, U6 small nuclear RNA and mRNA degradation associated)
- LXN (latexin)
- MARCKS (myristoylated alanine rich protein kinase C substrate)
- MRPS2 (mitochondrial ribosomal protein S2)
- MYBPC1 (myosin binding protein C1)
- NNMT (nicotinamide N-methyltransferase)
- NOP56 (NOP56 ribonucleoprotein)
- NPY1R (neuropeptide Y receptor Y1)
- NUP62 (nucleoporin 62)
- PACSIN2 (protein kinase C and casein kinase substrate in neurons 2)
- PAX8 (paired box 8)
- PCNA (proliferating cell nuclear antigen)
- PNP (purine nucleoside phosphorylase)
- POLE2 (DNA polymerase epsilon 2, accessory subunit)
- POP4 (POP4 ribonuclease P/MRP subunit)
- PSMG1 (proteasome assembly chaperone 1)
- PUF60 (poly(U) binding splicing factor 60)
- RAE1 (ribonucleic acid export 1)
- RCHY1 (ring finger and CHY zinc finger domain containing 1)
- RFC4 (replication factor C subunit 4)
- SFN (stratifin)
- SLC7A1 (solute carrier family 7 member 1)
- SPTLC2 (serine palmitoyltransferase long chain base subunit 2)
- SRSF3 (serine and arginine rich splicing factor 3)
- SYNCRIP (synaptotagmin binding cytoplasmic RNA interacting protein)
- TIMM9 (translocase of inner mitochondrial membrane 9)
- TPM1 (tropomyosin 1)
- TRAPPC3 (trafficking protein particle complex subunit 3)
- TUBB3 (tubulin beta 3 class III)
- TUBB4B (tubulin beta 4B class IVb)
- TUBB6 (tubulin beta 6 class V)
- TXLNA (taxilin alpha)
- UBE2C (ubiquitin conjugating enzyme E2 C)
- UBE2I (ubiquitin conjugating enzyme E2 I)
- UBR7 (ubiquitin protein ligase E3 component n-recognin 7)
- UNG (uracil DNA glycosylase)
- USP1 (ubiquitin specific peptidase 1)
- USP22 (ubiquitin specific peptidase 22)
- UTP3 (UTP3 small subunit processome component)
- VPS26A (VPS26 retromer complex component A)
- VRK1 (VRK serine/threonine kinase 1)
- WDR6 (WD repeat domain 6)
- XBP1 (X-box binding protein 1)
